Cell-essential genes in OE33
Homo sapiens, BioGRID ORCS

Genes with a Scaled Bayesian Factor (BF) greater than 0 were identified as fitness genes (hits) for this cell line in this CRISPR screen. The modified BAGEL analysis computed gene-level BFs by the sgRNAs by averaging them instead of summing them. A 5% FDR threshold was used.

Cells: OE33 (Esophageal Cancer Cell Line)
Setup: Timecourse, 14 Days
Phenotype: cell proliferation
Library: Human CRISPR Library v.1.1 (CRISPRn, knockout, Cas9)
Format: Pool, negative selection
Genes scored: 17995
Analysis: BAGEL
Hit criterion: Score.1 (Bayes Factor) > 0.0
Study: Behan FM (2019), PMID 30971826

Hits (1266):
RPL26, SEC61A1, RPF2, AQR, RPS19, RPL23A, POLR2G, SPCS3, RPS28, RPS23, RPS20, RPS18, RPS15A, RPS15, RPS14, RPS12, RPL8, RPL6, RPL5, RPL37A, RPL32, RPL24, RPL18A, RPL15, RPL13,
RPA3, RHEB, RGPD6, RCC1, RBM14, RAN, RAD17, PSMC3, PSMB4, PSMB3, PSMB2, PSMA7, PSMA6, PSMA2, PRPF38A, PRPF19, PPWD1, PPP2CA, POLR3B, POLR3A, POLR2K, POLR2F, POLR2B, POLR2A, PLK1,
PKMYT1, PHF5A, PHB2, PHB1, PFDN6, PAFAH1B1, NUTF2, NUP160, NSF, NPIPA5, SNU13, NCBP1, NAA50, MAD2L1, LRR1, KIF23, IARS1, HSPA9, H2BC3, GPN2, GINS2, ESPL1, EIF1AX, DTL, DHFR,
DHDDS, DARS1, CSE1L, CPSF3, CLTC, CDC27, CCT8, CCT6A, CCT4, CCT3, BIRC5, BCL2L2-PABPN1, BANF1, AURKB, ATP6V1A, ATP6V0D1, ATP6V0C, ANAPC10, ALG1L1P, ABCE1, YARS1, VPS25, UBL5, UBE2I, UBA52,
TUBB, TRAPPC3, SRSF3, SRP54, SRP19, SPC24, SNRPG, SNRPF, SNRPE, SNRPD3, SNRPA1, SMU1, PRELID3B, SF3B3, SF3B6, SF3A3, SARS1, RPS4X, RPS29, POLD1, RPL30, DNM2, EEF2, YRDC, PSMB6,
IPO13, HMGCS1, POLR1F, MFAP1, H2AC14, KIF18A, LSM5, RPL11, PSMD6, AP2M1, GMPS, MED6, EIF3B, QARS1, XAB2, CDC23, ARIH1, YJU2, COPB2, SPC25, RPS11, NCBP2, RPL19, PGD, PCYT1A,
INTS11, RPA1, CTDP1, PRMT1, RPS21, ERH, DAD1, THOC2, SNRPD1, ARL2, TCP1, FAM86B1, PUF60, SBDS, POLR2C, RPS3, SART3, NEDD8, RPL10A, PLGLB2, ARF4, CLP1, MET, DTYMK, RPS7,
VCP, LSM3, SOD1, H2BC15, GMPPB, WEE1, GTF2B, GGPS1, RPL21, RPA2, RGPD2, RUVBL2, RPL36, RPSA, PSMD12, RPL12, PSMC4, GSPT1, SF1, PRPF4, SACM1L, RARS1, U2AF1, MAK16, RPL3,
NOP58, DDX56, RPAP1, GINS1, RRM1, MAT2A, CENPN, RACGAP1, AP2S1, HNRNPL, RPL27A, PSMA1, ISCU, DBR1, TOP2A, NARS1, EIF4E, PCNA, CCNK, CDC16, ACTR10, H2BC7, RPL34, CDC7, COPB1,
CDK1, IMP3, RAD1, RANGAP1, NOP16, ATP6V1C1, SF3B5, TICRR, ATP6V1B2, COPS5, CNOT3, PSMA5, PRC1, EIF4A3, PSMC5, FAU, SNUPN, PTPN11, LSM2, MED14, RBM39, ADSL, CDK9, EEF1A1, INTS9,
RPL36A, INTS4, RFC5, HARS1, SRSF2, SKP1, RPL23, METTL16, WDR33, SKA1, UBTF, CHAF1B, SPOUT1, TXNL4A, PCID2, RPL17, TRAPPC1, MYC, PSMC6, NAPA, VPS28, DUT, TYMS, CENPK, HNRNPK,
CDK7, CENPM, SRSF1, UPF2, PSMA3, PRPF31, KARS1, RAC1, NUF2, ECD, FARSB, CKAP5, PSMD13, NIP7, DDX54, RPL7A, MARS1, RBX1, RSL24D1, PPAN, RIOK1, LARS1, PSMG4, RPS8, KIN,
RPS5, NUDT21, CENPW, CAPZB, MTBP, WDR70, CHMP2A, CARS1, TUBG1, TUBA1C, SUPT16H, POLR3K, EFTUD2, PGGT1B, OGT, VARS1, ORC6, POLR2H, DDB1, SS18L2, SAE1, NUP93, KIF11, HAUS1, CDC37,
GINS4, HAUS3, PSMB7, MED20, USP17L5, RPL7, RBMX, KAT8, RPS16, RTF2, SMARCA5, POLR2D, LSM4, GUK1, PRPF38B, LTO1, KANSL2, SNRNP200, EMC7, ADAR, CRNKL1, LSM7, TARS1, RPP38, BCAS2,
TSR2, EIF2B2, ALG2, MED11, PRELID1, XPO1, ATP1A1, FDPS, TSLIG1, LUC7L3, DYNLRB1, SUPT5H, TRAPPC8, H2BC4, RFC4, ACTL6A, GTF2A2, EIF2S3, DHX9, SRSF7, SAP30BP, TONSL, PCBP1, CHEK1, GFPT1,
MZT1, TANGO6, RBBP4, ARCN1, MED4, SDE2, PLK4, NRF1, AARS1, ALG11, CCT2, DENR, DNAJB6, TUT1, PTPN23, SEC13, TTC1, UTP4, PRPF8, RRM2, ATP2A2, LCE1A, ATP6V1E1, POLR1C, DYNC1I2,
CRKL, SPANXC, RABGGTB, SMC4, THOC1, CHAF1A, EFL1, SNRNP35, EIF2B3, MED18, PFAS, CRCP, RNMT, PFDN1, RRN3, CPSF2, ERCC3, RPS13, EIF3I, GTF2E1, LYRM4, CDC123, USP39, SF3B4, SNRNP25,
SF3A2, CTCF, TOP1, COPA, SF3A1, RUVBL1, EIF2B4, TFRC, SNRPD2, BUD31, DDX10, CDC45, URI1, SLC7A5, WARS1, CIAO3, SSU72, MAGOH, IGBP1, RAD51, EPRS1, NIFK, RBM17, ATR, PMF1,
RPS25, RPL18, CCND1, PPP2R1A, RPL14, PFDN2, RPS9, NOL10, ADSS2, INTS2, COPZ1, TNPO3, KPNB1, TRAPPC2, TXN, SMC1A, POLR2L, TPX2, SPDL1, POLR2I, SCD, EIF3G, POLR2E, UXT, ANAPC1,
WDR7, MED27, RSL1D1, PWP2, PSMD2, NSA2, BRF2, PPIL2, NOL9, SYMPK, NPLOC4, UBE2M, TUBA1B, H3C13, POLE2, TTC27, RPL4, TRPM7, ELOB, GNL3, KRTAP9-2, VIRMA, DNM1L, COPS8, DHX15,
FARSA, MCM2, GPN1, HAUS6, H2BC9, ATP6V1D, DDX47, CDC5L, CCT7, DDOST, RPL13A, DKC1, PMPCA, PPP1R12A, MTHFD1, RRS1, POLR3F, HJURP, POLR1B, RAB10, SNF8, PPP1R8, CPSF6, RIOK2, BUD23,
GRB2, PSMD14, PSMA4, MAGOHB, TRAPPC11, UBE2L3, METAP1, TINF2, NEDD1, GTF2E2, NPM1, EIF3A, SNAPC1, SEC61G, PRPF18, NVL, EXOSC6, RAMAC, MASTL, ANKLE2, CAPZA2, UBA1, RBM22, PSMG3, FAM133B,
DYNC1H1, TXNL4B, ALYREF, RPLP0, RPL31, ILF3, WDR82, MED31, ELL, SCAP, PSMD4, CDC20, TPRKB, SF3B1, POMP, RPL22, PSMB1, TIMELESS, WDR75, PYROXD1, ATXN10, EIF3D, MCM5, NDUFB3, SUPT6H,
CDC73, RCL1, SLU7, PAK1IP1, CEBPZ, SFPQ, ETF1, PAM16, ABCF1, TIPRL, FBXO5, LAS1L, ELOC, PDPK1, MAX, LCE1E, RFC3, CFAP298, NUP85, RPL35, RAD21, UTP11, YAE1, WDR43, MTREX,
SRP9, DHX16, HAUS4, PPP1CA, TAF12, PPP1R7, KIF4A, ATP6AP2, SNRNP27, RACK1, IDH3A, BORA, DDX18, FOSL1, PHGR1, UPF1, SBNO1, TOPBP1, SNW1, TBCB, RBBP5, CMPK1, NCAPG, ATP6V1H, GPS1,
PSMD3, PPP2R2A, SNAPC4, SCFD1, YKT6, COX17, WDR18, NAT10, RNF4, MPI, SMC6, ALG1, HEATR1, CLNS1A, PSMD1, TBC1D3F, FCF1, LIN52, AFG3L2, EIF2S1, TAF1, SAMM50, RRP9, NUBP1, BUB3,
TRMT112, CMC2, AAMP, WDR73, ARHGAP11A, RPS2, CSTA, ZBTB35, USP5, MPHOSPH10, SRBD1, POLR3H, BRF1, ATP6V1G1, RPS6, KRTAP5-6, CDT1, POLR3E, U2AF2, EXOSC2, GARS1, ACTR6, BCL2L1, RPAP3, PCBP2,
SDAD1, PISD, PDCD7, POLD2, IK, CWC22, H3-4, CCNC, TBCD, NUP133, CIT, KRTAP5-10, ZPR1, ALDOA, STXBP3, GTF2H2C, FBL, YEATS4, NUP43, RPL7L1, DHFR2, COPS2, SGO1, NOPCHAP1, PREB,
DDX3X, NRDE2, HAUS5, BNIP1, H3C14, UBB, POLE, MED28, DDX39B, PWP1, NAA15, NDC80, HDAC3, RPP40, SNRNP70, COPE, RPS27A, EFR3A, COX19, UBA2, TUBGCP3, SLC4A7, POLR3C, NHP2, HNRNPC,
PPP1R11, CINP, TSG101, POP5, ZNHIT2, NRBP1, NOC2L, PSMC1, PDRG1, SMC3, ILF2, MCM7, JUNB, RPL27, CACTIN, CMTR1, ATP6V1F, RFC2, METTL14, DHX8, CDK11A, MCM3, CSNK1A1, WDR77, TUBGCP4,
RCOR1, RBM8A, MDN1, TPT1, EIF1, GNG11, EIF3F, ZNG1C, MED22, SPDYE1, UBE2H, MCM3AP, PPIA, RRP1, DCTN5, PPA1, YBX1, EIF2B5, FPGS, DNAJC17, BRD4, TUBB4B, HAUS7, RFT1, H2AC16,
TARDBP, CENPA, PFN1, ANAPC4, EIF3CL, RNF20, RBBP8, CCT5, FDX2, BRIX1, NDUFC2-KCTD14, CAD, HUS1, TIPARP, STX4, RPL38, GTF2F2, KANSL1, FIP1L1, NUP214, NSL1, TBL3, TRNT1, CDK2, MCM6,
PMF1-BGLAP, SSRP1, CENPE, NOL6, RABGGTA, GTPBP4, PDHA1, NDUFB10, CENPC, RMP64, ASCC3, RBM25, RRP15, ABCB7, ALG14, PSMC2, VPS16, ISG20L2, WDR3, CDC6, WDR46, H2AC15, GEMIN5, PPP1CB, PHAX,
LONP1, HAUS8, XRCC6, WDR5, ESF1, DSN1, ARFRP1, GTF2F1, KRTAP5-11, KRTAP5-3, NUP205, OSGEP, POLR1A, MED7, KRT33A, RBM19, GEMIN4, TRIM49D1, GTF3C2, FCER1A, SNRPB2, IQCB1, SNAPC2, CHMP6, VHL,
FTSJ3, BOLA3, NCAPD2, TIPIN, MED9, FAM133A, CDCA8, SMC5, LIN9, NXT1, YWHAE, NUP155, MOB4, NHLRC2, RPLP1, DEFB103A, PGM3, GPN3, PDCD11, TAF1C, KIF14, ARPC2, NAA10, PSMD7, LSG1,
U2SURP, SSX4, RNF113A, GABPA, SKA2, TBCA, RPLP2, POP1, COX7C, RBMXL1, UBAP1, GNL2, NSMCE2, PABPC1, MED12, RPRD1A, SKA3, MTOR, HINFP, DMAP1, NFYC, NAMPT, XRCC5, MED21, TP53RK,
TRAPPC5, HCFC1, SPANXA2, NLE1, ANAPC5, LLPH, INTS7, BMS1, RAE1, WDR12, RIC1, COPS4, RDM1, RPAP2, DDX49, IMPDH2, DDX20, RGS13, POLA2, RNASEK, INTS3, PPP4R2, DHX36, SF3B2, SUGT1,
CLSPN, SRRT, MAP1LC3B, ACTR2, HMGCR, IFITM3, GTF2H4, FSAF1, PLA2G10, TSR1, DYNLL1, MED10, UTP20, MRPS14, ICE2, NOP10, UPK3BL1, DHPS, UTP25, MIS12, EIF5, RNGTT, BUB1B, NUS1, EIF3C,
EEF1B2, NCKAP1, STX18, EZR, DDX6, JUP, MRPL34, NUP98, MAP2K4, BNIP3, SLC35B1, PRPF40A, GMNN, IMP4, SNAPC3, RBBP6, STRAP, PTTG1, NEK1, EIF3M, THOC7, PDAP1, COPS6, CMC1, VPS35,
INO80, RAB6A, RPE, DDX51, MCMDC2, PPIE, TAX1BP1, SEH1L, SLBP, THG1L, TAF6, TMA16, WDR48, FERRY3, THOC3, EXOSC3, MRPL45, H2BC13, ATP6V0B, TCEAL9, RPP14, MCRS1, AP3S1, UFD1, CENPI,
BYSL, AGR3, SUCLA2, EXOSC7, MATR3, CCNB1, IFNA4, VMA21, NDUFB9, ZNG1A, TRIM48, PSMD8, RPS24, ARGLU1, RWDD4, AMD1, SLC7A1, POM121C, TOE1, DCUN1D4, UGT1A5, DNAAF10, GRAMD2B, SPANXN3, ZNF528,
PCDHA8, LTV1, H2AC19, ANAPC2, ELAC2, PELO, UFM1, CACNG2, AFG2B, CHERP, EIF2S2, MED30, ALG13, TVP23C-CDRT4, PMPCB, BIVM, SSB, VCX2, GOLGA6B, RBMX2, CSNK2A1, ZMAT2, ESCO2, COX7B, HNRNPM,
TEX10, NT5C3A, PPP3CB, SYS1, SUMO2, CCNH, ISCA1, MMS22L, STAMBP, RPF1, INTS8, ZNF407, GBE1, FAM91A1, TRRAP, DONSON, ZBTB41, GOSR2, FBXO11, AATF, PGAM4, ZBTB11, H2BC11, TUBGCP5, NPEPPS,
THOC5, KRTAP4-11, SIN3A, POLD3, MTMR2, LIMS3, TFB2M, H2AC17, STAM2, FNTA, ERCC2, PPIL4, NFS1, PES1, NAE1, PNPT1, VMA22, NDUFAF1, NUCB2, H2BC8, TPR, RNPS1, HSF2, MVK, PTP4A1,
CTAGE1, KRTAP4-8, FRG2C, UQCR10, ATRIP, LSM6, EIF5A, NUP88, SENP6, AFG2A, PSG11, AHCY, DCTN6, POLR1E, LRRC28, TCOF1, GINS3, DNAJC9, NDUFAF5, IPO7, RMP24, SLC25A3, HNRNPU, NMD3, CPSF1,
FAM220A, SRP68, GRPEL1, TMED10, IMMP2L, NAPG, MFN2, RNF24, NOP56, ANKMY2, SLC38A6, ARPC4, CDC42, RPRD1B, ANAPC11, ZNF431, TFDP1, WDR36, RPL28, ZBTB17, ABHD13, USPL1, MPHOSPH6, DPAGT1, CHMP3,
RPL35A, SUPT4H1, POTEI, EXOSC5, KRTAP5-1, RAD9B, SRCAP, ITGAV, CFAP47, NDUFC2, POLR1D, LCE1F, RPL9, IFNA21, POLR1H, NIT2, GTF2IRD2B, BLM, CHCHD4, DHODH, UBA5, POLA1, 729574, MYSM1, EXOSC4,
WTAP, NDUFS2, SPTLC2, RINT1, VPS18, OLA1, DAP3, TFIP11, UFC1, LSM11, NDUFA5, CYTH3, CEP44, MED23, LYPLAL1, TOP3A, H2AC18, NOP14, POP4, MYH9, FCHO2, GGNBP2, EIF5AL1, CFAP20, CRIPT,
TAF1B, RPL37, DDX5, XRN1, SMARCE1, IFT81, KIAA1143, ISCA2, A1CF, FBXW11, BANP, DYDC1, SURF6, MIX23, CSNK2B, NDE1, VPS4A, PTK2, CYP2C18, DAP, TIMM44, NOM1, CCNA2, SLC7A6OS, NADK,
CACNG3, SCAF1, AHCTF1, TAF1A, BOP1, MRPL30, DEFB129, SGF29, POP7, LUC7L2, MED8, PABPN1, TAF8, CYFIP1, HSPA13, MKLN1, DDX46, ZNF486, UQCRQ, CUL3, LAGE3, LETM1, CNOT9, SLC3A2, METTL15,
RTRAF, TRIAP1, SPCS2, SUGP1, GTF2A1, FKBP1A, PIK3CA, MCM4, SMG5, H2AC20, SDHD, COIL, XCL1, INTS10, CAND1, TERF1
